Organism: Homo sapiens
Source: Enrichr library Sciplex Drug Perturbation Signatures 2025
Set type: genes differentially expressed after treatment with a drug or compound
Resource: https://jaspar.elixir.no/

Up-regulated or higher (500):
ADAR, KIDINS220, VAV2, GOPC, ACIN1, METTL2B, ATOX1, PFN1, EIF5B, SECISBP2, THOC2, PARP14, PCMTD1, KIF21A, LMNB2, VHL, KAT6B, SLC25A26, CDPF1, ARHGAP35, POTEF, FLNA, ATP6V0B, VPS35, ZNF431,
EEIG1, ENOSF1, USP9X, CPA6, SIK3, PSMD6, RFX7, COX4I1, HIBADH, SETD2, CELSR2, PTPN2, FUT8, LAMP2, GINM1, SAMHD1, EPHA4, CEP135, EEF2, PDE8A, LPCAT3, LARP4B, DSTYK, ITGB5, ZNFX1,
MAST4, EFNA5, SEL1L, TNRC18, JARID2, UBE4A, PRPF6, PHACTR4, KIF3B, TRIP12, RERE, PSMA5, CLDN4, TFF1, LAGE3, RYBP, VPS13D, HS2ST1, ELP2, MRPL13, SUMF2, PKIB, NPC1, NECAB1, AHDC1,
GREB1, KTN1, ST14, TMEM245, ACTR2, NRP1, UBTF, RMND1, BRI3BP, CCT4, LSM14A, BAZ1B, RNF24, ZNF516, CDKN1B, G3BP1, SLC39A10, STC1, HP1BP3, IFT43, BMP7, RTF1, DDX27, MAN1A2, KSR2,
SLC7A1, MYL6, ACTG1, RBM3, NR2F2, RBFOX2, TOP1, MRTFA, LY6E, MAGI3, AEBP2, GPBP1, TNRC6A, TRAPPC10, CELF1, RPS24, SCD, EIF3E, YY1AP1, SUFU, HSP90AB1, MYB, SDC4, DAZAP2, JUND,
RBM6, SYTL2, GNPDA1, ASCC3, ARL15, MBD5, CLDN7, ZFP36L1, RPS27A, FAM120AOS, NBAS, MLLT10, TCF3, BRD3, ARID4B, KDELR1, TP53, SLAIN2, SHTN1, YME1L1, SLC39A6, TAF1, RPL7A, SH3BP5, RPL18,
YARS1, POLE2, ARTN, PROC, CIRSR, KRIT1, IBTK, SNX3, RBM33, TRIM24, PRKCSH, CPNE3, MED13, ERCC1, ARF1, DNAH14, SREBF2, AATF, MGMT, PAN3, GMDS, KBTBD2, SUSD6, CFDP1, KCTD20,
PTPRA, GABPB2, NPAS3, SLC35D2, PAPSS2, NEBL, THRAP3, YWHAB, SRSF11, CALR, TSLIG1, NEMF, CCND1, PURA, TMEM117, RLF, USP15, CENPB, GAPDH, PHTF1, AHNAK, UBE2G2, GAN, HDGF, ZFX,
EPRS1, FOXK2, RPS8, RAB22A, ZCCHC7, GPHRA, EEIG2, RPL27A, USP8, RASSF8, HELLS, YTHDC2, TUBGCP4, ERBB3, RBM12, EIF4G1, CALM1, HEATR6, SCFD2, SLC7A2, CLASP2, OLFM1, TERF2, ENPEP, PPFIA1,
GALNTL6, SRRM2, MPZ, TMC4, NR3C1, YY1, SPPL3, SMARCC1, ZMYND8, SF3B2, SMG6, DNAJC7, THADA, NDUFS8, MICU2, PRRC2C, RSL24D1, CCDC138, VPS72, TTC1, ZBTB11, RNF10, TLK1, KPNB1, NHERF1,
TRPM7, WWC1, KIAA0319L, PAWR, MRRF, CSTPP1, IRAK1, CEP192, CXXC5, ETF1, RPS4X, TAOK3, ECHS1, NCAPG2, SCAMP2, RPL13A, NPM1, RNF149, COG8, SELENOS, RDX, NUP210L, LRRC58, NXNL2, RAB31,
XBP1, ENO1, RPS6, ABL2, DST, LRRFIP1, EVL, DSPP, DRAP1, RPL10A, NAA50, GCC2, CCDC7, EIF3A, AREG, SLC25A24, CKAP2, SCARB1, SMAD3, SARS2, RBSN, ARRDC1, SEZ6L2, POMP, FBH1,
MARK3, DGKH, CNOT2, CHURC1, RALGAPA2, ECPAS, KMT2C, LRP1B, EPHA7, ELAPOR1, SAMD1, VAMP8, ATRX, TYW1, TIAM1, SEPTIN9, PPP2R3A, ZRANB3, VPS53, SEC16A, RNASE7, SCAF11, RALGPS2, BCL2, FAM168B,
ITGB4, FOXO3, HSPB1, CENPC, ENPP1, CELSR1, AFDN, NCAM2, FLNB, ABAT, POU2F1, ZSCAN5A, DDX3X, GALNT15, ZKSCAN1, WWC2, PA2G4, MDM2, LIN9, SPIRE1, CADM1, COPA, KRT8, DCAF7, INTS6,
IARS1, GFUS, CDYL2, FARP1, MACC1, ENSA, LAMA5, XPO4, EIF3B, HMCN1, TUBB, TUT7, PMM2, SRFBP1, CUL3, ARSG, PBLD, BABAM2, PAXBP1, NAP1L1, PEBP1, PABPC1, ZNF652, NIPBL, EEF1A1,
CAPN8, MAVS, ITFG1, RPL8, PBX1, NFIB, CDV3, HACD2, TRIM33, CS, LONRF2, JAK1, TTC23, ZMAT4, CHMP1A, CLTC, BCAR1, IQGAP1, MRPS18B, BAZ1A, RERG, PTMA, SERINC5, CTBP2, TUFM,
JUP, WWP1, IGF1R, CLTB, PI4KB, MED12, HSPA8, RET, MAPK14, VPS13A, SNX6, CDK13, CDH18, BTN3A3, WAPL, SIPA1L2, FBRSL1, REST, PTPRK, ZFP64, SLC39A11, ZNF260, PALS1, ILRUN, SOX4,
UBR4, PLIN3, ANO10, SUZ12, PFKL, SLC30A5, FBXO22, CSDE1, PURB, RPL35, MLEC, SEC62, UBL4A, MACF1, TRIM37, ANKRD28, PLXDC2, SLC1A5, MAP4K3, TTC3, FAAH2, EIF2AK2, EIF3H, SET, DDB1,
GPR160, SMC5, CLOCK, CEP104, ASAP2, ANP32B, ZBTB2, PRKRIP1, ZNF217, RHBDD1, ATXN7, CBR4, ERC2, IRS1, DHX40, ATXN10, PTPN11, NEK7, EP400, ZFP36L2, TMSB10, KAZN, DNMBP, GTF3A, FAU,
SHISA9, GTF2A1, UBE3C, SLC25A1, ZSWIM6, COL4A5, GATA3, FBXL17, DKC1, YIPF5, SETD7, SMG7, RPL5, HNRNPUL1, CHD1, PLD3, SKIL, APP, NOL9, SEPTIN11, PRR14L, ZBTB7A, NOA1, SHANK2, FAM120A

Down-regulated or lower (499):
ADAM10, MAP2K1, ACSL3, PRLR, KIAA1958, TC2N, SINHCAF, OS9, SYNGR2, SETD5, ZNF609, SFMBT2, LIN54, RPL3, KANSL1, FKBP4, TBCA, RPLP1, PSEN1, GPR137C, ATXN1, CDCA4, LGR4, SENP6, COX6C,
AURKA, UBE2R2, RAD51B, KRT19, SRPK2, TRA2A, UBE2B, PATJ, TPX2, LPP, GPRC5A, NAALADL2, G2E3, RTF2, BMPR1A, EXTL3, PBX3, AUTS2, GDNF, TEX2, LARGE1, ATP8B1, EIF4G3, BMPR2, TNK2,
ARIH1, TANC2, LYPD6B, UBE2G1, MYADM, AGR2, BLTP1, TBC1D9, MZT2B, CHCHD3, LGALS3, SCAF1, MROH1, AKAP13, HS6ST3, MAPK9, OSBPL10, MPG, RAD23A, TDRD3, CLMN, PKP4, TJP1, SULF2, H2BC5,
RNF19A, RHOBTB3, AOPEP, UBAP2, GLE1, ABHD18, DDX17, WWOX, PKM, KIAA0586, CRK, LTBP4, SPG21, CYBA, FOXN3, CYB561, HSPA5, TRAPPC9, SEMA4D, DENND1B, ATRNL1, NAV3, FCHSD2, YTHDC1, UBC,
MIDEAS, MPHOSPH9, PTK2, RPS9, RHBDD2, SKA2, PIK3R1, SLC24A3, PIP5K1A, BTAF1, YWHAZ, GNAQ, P4HB, PPP4R3A, SERF2, ZBTB4, MKI67, PALLD, PCSK6, EXT1, KPNA2, DIAPH2, RTN4, CACNG4, TATDN1,
TET2, MUC16, CMC2, SLC6A4, PRKCH, RPL37, TADA2A, TUBA1B, MYO19, UGDH, RPL15, CCDC47, MZT2A, RABGAP1, LMBR1, NRG3, NSD2, SLC38A2, CBFA2T3, USP32, CCDC170, PPIB, LYPLA1, SELENOT, UBE4B,
USP13, SPNS1, DNAJC1, SKP1, KIF13A, CANX, FBXW5, TWSG1, UBR3, THSD4, MXD1, CUX1, SLC6A6, FRYL, GOLGA2, YWHAE, PPDPF, DHCR24, NCOA3, SASH1, ZNF804B, NCKAP1, STARD10, COPE, NDE1,
DENR, FBXW4, EZR, PARD3, ZNF148, SLC2A10, PRKCA, MON2, ATP5MC2, BICRAL, RAB40C, SCLT1, CAPZB, NCOR1, GNB1, PPA1, DNAJB1, FDFT1, SLTM, SIL1, HS3ST3A1, MYOF, FBXO42, HSP90AA1, CPSF6,
MAP3K3, ERMP1, CKAP5, BCL9L, TAMM41, TK1, FRMD5, PREPL, CALCR, MACROD2, ABCC5, ZFR, KIF23, MYO1E, IFI6, RNF115, RPL28, MDGA2, GLRX3, RAB10, DLGAP5, ZFHX3, RBM8A, HIPK3, CTNND2,
RBM39, NR6A1, TET3, HERC1, NUP210, DLG5, CENPP, THRB, MED12L, TMBIM6, DLG1, PDCD4, MAP3K2, LDLRAD4, INVS, RPS25, EMP2, DIP2B, PUM2, SLC44A2, AK1, ADGRL1, BDP1, BCAS4, FTH1,
DNM2, UNK, CA12, SHROOM3, SSBP3, PTMS, MAPK8, AGPAT3, KDM2A, TLK2, COX5B, POLR2A, ETFA, BCAS3, SRSF4, NQO1, RPS19, CSE1L, TTLL10, AFF4, STC2, VCL, GORASP2, MSI2, AIF1L,
RPS29, NUCKS1, SF3B3, TMEM87A, R3HDM2, TMEM160, CTSA, ACBD5, PCMT1, SLC44A1, JMJD1C, RPL35A, TAPBP, ICA1, MIPEP, SLC19A2, APOD, LLGL2, NPDC1, TFDP2, PSD3, TMEM120B, CCNF, NRCAM, GATAD2B,
IGFBP5, CST3, PSMD12, LRP8, ARHGAP32, CA8, MARCHF5, ADCY1, HACL2, PCDH7, MAP3K5, CLASP1, RPS17, ZNRF3, TOP6BL, LARP1, IPO4, CBX4, TACC1, BCL2L1, ZC3H13, SEMA3C, LRBA, HOMER1, CTSD,
POGZ, GAPVD1, PPIF, HECW2, ASH1L, RNASE3, STAM2, DNM1, SYPL1, TUBD1, LGALS3BP, TMEM164, SPICE1, PRRC2A, HNRNPF, TOM1L2, USP3, CCDC14, TAC4, NT5C2, PITPNC1, DSTN, WDHD1, STAMBP, SPPL2A,
PCNP, LRRFIP2, FANCC, SSR1, AP2S1, NFATC2IP, ALCAM, ANKRD50, ESR1, CLDN3, SLC27A4, MB21D2, MRPL41, XPO1, TBL1X, NINL, RPS21, STARD13, CCNI, KDM6A, SQSTM1, PPP1R13B, MBOAT2, GNA14, ATP5MJ,
RPS5, CCSER1, ANKIB1, TAF15, H1-10, LMAN2, ATAD2, DPM1, EIF4A3, FAF1, RPL37A, ARID2, ITPKC, ESRP1, LNX1, KIAA1671, CLIP1, CRYBG1, CENPF, CDIN1, HEATR5B, CEMIP2, TOP3A, TRPC1, COMMD10,
MSL2, RBPMS, NALF1, KDM2B, ADGRV1, ARHGEF10L, TSC22D2, MALRD1, ATP2A3, NHSL1, ATXN2, TMEM131L, PTPRF, MBD4, BTBD7, SIN3A, BRIP1, PAFAH1B1, SPIDR, GLG1, ERBB4, PTPN3, DENND1A, ZNRF1, TRIP11,
MARCHF6, PPM1G, TAF4, TCF7L2, NACC1, SLC25A2, RPL32, GTF2I, TULP3, ASCC2, ATG7, STRBP, ZC3H14, MAN1A1, IMMP2L, ITPRID2, TMCC1, DAG1, LITAF, TPM1, ABHD3, SMARCA2, SLC2A1, EPHB4, FHIT,
EXOC6B, SSR4, USP54, MAP7, CLSTN2, SMYD3, ARID1B, BCAS1, GPC6, RBM47, EML5, TLN2, FXYD3, VDAC2, FASN, VMP1, VTI1A, FUBP3, LAPTM4B, NF1, TIMP3, SUGP2, NCOA2, RYK, RPRD2,
HDLBP, SIPA1L1, LDLR, LRCH3, SIPA1L3, AKAP8L, RTN3, KLHL20, ZFAND3, PTPN1, QKI, GSK3B, AFF1, TCF25, PTPRS, STK24, WASL, SPTSSB, WWC3, SNRPD2, ADAMTS19, TMTC2, CD9, RHPN2

Gene set: MCF7 DROXINOSTAT 1ΜM 24H
